# FAM200B

Organism: Homo sapiens
Source: Harmonizome dataset CM4AI KOLF21J CRISPRi Gene Perturbation Atlas
Set type: gene perturbation
Association: gene-gene perturbation associations by differential expression of gene A following perturbation of gene B
Measurement: gene expression by RNA-seq

family with sequence similarity 200 member B (NCBI Entrez Gene Database, 285550)

Increased expression (224):
CDC20B, TYROBP, TNR, TBC1D28, ITGA10, CHIT1, CYP2C18, MAP1LC3C, ANKRD63, UBE2QL1, TBX15, TNFSF4, MAP3K19, PIWIL3, DEGS2, PRM1, LAT, ERAS, BRDT, MR1, LANCL3, IL2RA, NT5E, XPNPEP2, PCDHGB5,
ABCA4, EOMES, TTC22, IL1R1, FGF21, OSGIN1, HES7, TM4SF1, POLA1, TMEM176A, PLIN1, ZNF492, HTR5A, SERPINA11, NAPSA, TCHH, KCNE4, MAGED4, DLL4, MISP, TRPC5OS, LGALS2, TMC3, OVCH1, SP9,
LCN12, OR1L6, ZNF556, DDN, AZGP1, ASGR2, SPDYE4, CYP4A11, SH2D7, CSTL1, KCNRG, PCDH8, NOD2, DPEP2NB, H1-6, GBP6, ROPN1L, SPEM1, KRT81, GTF2B, TMPRSS6, TMPRSS3, ANGPTL8, SELENOK, SELENOW,
CTXND1, H4C12, CPHXL, STPG3, ODAPH, SPATA46, CALHM5, TBXT, SMPX, SAG, PTPRH, HHEX, GRXCR1, TACSTD2, NDUFS7, TBX21, CFHR4, SLC6A19, TRIM63, TNFRSF17, CHRD, ASB4, METAP2, SAA1, SBSN,
MS4A13, SPDYC, TFEC, SP140, ZACN, BTNL8, ISL1, PLEKHS1, ZMYND15, DHH, ACSM4, FBXO40, CMPK2, SLITRK1, DMRTB1, POTEF, VTCN1, CFAP47, IGSF11, CLDN34, SLC40A1, ALOXE3, CXCR2, CDHR5, IL21R,
OPRK1, SPATA4, ERICH4, ERICH3, CLEC4G, HUS1B, EBF2, NGB, COX6A2, ZP1, CACNA2D4, REEP1, TGM4, PADI1, SLC38A3, TRIM7, BANF2, MOBP, KIF12, ASCL3, CAPSL, CSTB, RASA4, SERPINB7, SLC22A6,
SERTM1, PGR, ANKRD1, ARL6IP4, SLC4A1, ANKRD54, GRAPL, ACSBG2, GFRAL, PLA2G12B, TMEM45B, CLCNKA, CLCNKB, SIGLEC16, AGBL4, PRSS33, NT5C1A, ST3GAL4, TPTE2, TSR3, OR2AG2, FAM222A, NTS, H4C9, INCA1,
LINC02610, COL21A1, DHX38, SNAP23, DHRS7B, SYNE4, YWHAH, MEGF8, TGFBI, UGT3A1, ZNF142, NECTIN1, GBX2, ACTR3C, C5AR2, PRRG3, TRIM61, DOC2B, NALCN, PHLDB1, BRICD5, SLCO1C1, ATP1A4, CATSPERG, SAYSD1,
NDUFV3, ELOVL7, DOCK4, KIRREL3, PNRC1, PRKCZ, LSMEM2, NDUFS1, SULF1, EME1, SYNGR1, HTR7, NIPSNAP3A, UIMC1, STAC3, ZNF846, MED12L, SLC33A1, HSP90AA1, POLR3D, TOM1, ZSCAN16, NPTX1, ANKUB1

Decreased expression (110):
- PLEKHM2 (pleckstrin homology and RUN domain containing M2)
- METRN (meteorin, glial cell differentiation regulator)
- FBXL5 (F-box and leucine rich repeat protein 5)
- SF1 (splicing factor 1)
- AMDHD2 (amidohydrolase domain containing 2)
- CYBRD1 (cytochrome b reductase 1)
- MAPKAPK5 (MAPK activated protein kinase 5)
- HS3ST3A1 (heparan sulfate-glucosamine 3-sulfotransferase 3A1)
- SHROOM3 (shroom family member 3)
- DDX60L (DExD/H-box 60 like)
- DGKH (diacylglycerol kinase eta)
- RPE (ribulose-5-phosphate-3-epimerase)
- NUDT22 (nudix hydrolase 22)
- MSANTD1 (Myb/SANT DNA binding domain containing 1)
- CFAP141 (cilia and flagella associated protein 141)
- A1CF (APOBEC1 complementation factor)
- ALLC (allantoicase)
- LRRC38 (leucine rich repeat containing 38)
- ITPRID1 (ITPR interacting domain containing 1)
- IRF2-DT (IRF2 divergent transcript)
- SLC2A9 (solute carrier family 2 member 9)
- HSPB6 (heat shock protein family B (small) member 6)
- SLC45A2 (solute carrier family 45 member 2)
- IDO2 (indoleamine 2,3-dioxygenase 2)
- CFAP99 (cilia and flagella associated protein 99)
- MTHFD1 (methylenetetrahydrofolate dehydrogenase, cyclohydrolase and formyltetrahydrofolate synthetase 1)
- SLC5A8 (solute carrier family 5 member 8)
- ASPG (asparaginase)
- SHC4 (SHC adaptor protein 4)
- RGPD4 (RANBP2 like and GRIP domain containing 4)
- CD70 (CD70 molecule)
- ATOH1 (atonal bHLH transcription factor 1)
- ADAMTSL2 (ADAMTS like 2)
- CCL25 (C-C motif chemokine ligand 25)
- RIPPLY2 (ripply transcriptional repressor 2)
- ZGLP1 (zinc finger GATA like protein 1)
- SLC2A5 (solute carrier family 2 member 5)
- UBA1 (ubiquitin like modifier activating enzyme 1)
- DND1 (DND microRNA-mediated repression inhibitor 1)
- UBXN10 (UBX domain protein 10)
- TTC16 (tetratricopeptide repeat domain 16)
- PLCD4 (phospholipase C delta 4)
- TSNAXIP1 (translin associated factor X interacting protein 1)
- CDH22 (cadherin 22)
- CCDC81 (coiled-coil domain containing 81)
- TTC29 (tetratricopeptide repeat domain 29)
- BORCS7 (BLOC-1 related complex subunit 7)
- GRM3 (glutamate metabotropic receptor 3)
- SAXO1 (stabilizer of axonemal microtubules 1)
- H2BC17 (H2B clustered histone 17)
- HTRA3 (HtrA serine peptidase 3)
- NMI (N-myc and STAT interactor)
- CASP10 (caspase 10)
- PPP1R21 (protein phosphatase 1 regulatory subunit 21)
- CWC15 (CWC15 spliceosome associated protein)
- PRKDC (protein kinase, DNA-activated, catalytic subunit)
- FIBCD1 (fibrinogen C domain containing 1)
- RNF4 (ring finger protein 4)
- GLIPR1 (GLI pathogenesis related 1)
- ZBED11 (zinc finger BED-type containing 11)
- ARSG (arylsulfatase G)
- IFI27 (interferon alpha inducible protein 27)
- CA8 (carbonic anhydrase 8 (inactive))
- TNFSF11 (TNF superfamily member 11)
- CAMKV (CaM kinase like vesicle associated)
- FAM149B1 (family with sequence similarity 149 member B1)
- NLRC5 (NLR family CARD domain containing 5)
- CLIC4 (CLIC family member 4)
- STX1B (syntaxin 1B)
- MAPK1 (mitogen-activated protein kinase 1)
- TEAD1 (TEA domain transcription factor 1)
- GLO1 (glyoxalase I)
- TMEM14A (transmembrane protein 14A)
- LIMD2 (LIM domain containing 2)
- WDR81 (WD repeat domain 81)
- MTFMT (mitochondrial methionyl-tRNA formyltransferase)
- IPMK (inositol polyphosphate multikinase)
- ZFYVE21 (zinc finger FYVE-type containing 21)
- WIZ (WIZ zinc finger)
- GPX3 (glutathione peroxidase 3)
- DPH3 (diphthamide biosynthesis 3)
- VIPAS39 (VPS33B interacting protein, apical-basolateral polarity regulator, spe-39 homolog)
- SALL3 (spalt like transcription factor 3)
- R3HDM1 (R3H domain containing 1)
- ZBTB2 (zinc finger and BTB domain containing 2)
- CARD19 (caspase recruitment domain family member 19)
- MEGF10 (multiple EGF like domains 10)
- PMEL (premelanosome protein)
- SH3YL1 (SH3 and SYLF domain containing 1)
- CHAMP1 (chromosome alignment maintaining phosphoprotein 1)
- SZRD1 (SUZ RNA binding domain containing 1)
- TSNARE1 (t-SNARE domain containing 1)
- GOLGA4 (golgin A4)
- LRRC19 (leucine rich repeat containing 19)
- VASH1 (vasohibin 1)
- BASP1 (brain abundant membrane attached signal protein 1)
- TIMP2 (TIMP metallopeptidase inhibitor 2)
- TIMM10B (translocase of inner mitochondrial membrane 10B)
- CEP164 (centrosomal protein 164)
- PRRG2 (proline rich and Gla domain 2)
- ARPC4 (actin related protein 2/3 complex subunit 4)
- LYN (LYN proto-oncogene, Src family tyrosine kinase)
- PRPF3 (pre-mRNA processing factor 3)
- PTK2 (protein tyrosine kinase 2)
- ACP2 (acid phosphatase 2, lysosomal)
- KLHL36 (kelch like family member 36)
- TMUB2 (transmembrane and ubiquitin like domain containing 2)
- ZNF273 (zinc finger protein 273)
- CHLSN (cholesin)
- SIPA1L1 (signal induced proliferation associated 1 like 1)
